Organism: Rattus norvegicus
Source: Enrichr library DrugMatrix
Set type: genes differentially expressed in rat or human cells and tissues after a compound
Resource: https://ntp.niehs.nih.gov/drugmatrix/

Up-regulated or higher (362):
Aadat Abt1 Acaa1b Acaa2 Acadl Acadm Acadvl Acat1 Acss2 Acta2 Adhfe1 Adora3 Auh Aldh3a2 Aldh6a1 Amfr Ankrd13c Anxa1 Araf Arl6ip5 As3mt Aspa Atp5f1a Atp5f1c Atp5mf
Atp5po Atp6v0b Atp6v1f Atp6v1h Bbs2 Bckdhb Bcl7c Bdh2 Bkgd Bola1 Brk1 Brox Btf3l4 C1galt1c1 C1qc C5h1orf174 C5h1orf210 Calb1 Calml4 Ccn2 Cct2 Ccz1 Cdc50a Cdo1 Cebpd
Cfap20 Chchd3 Chchd4 Chd1l Chmp5 Chpt1 Churc1 Ciao2a Ciao2b Cib1 Cldnd1 Clpx Clta Cmbl Cnn3 Commd6 Cops9 Cox14 Cox7b Cp Cr1l Crb3 Creld2 Cstb Ctla2a
Ctsf Ctsh Cyp2e1 Ddi2 Decr1 Defb1 Dhdds Dnaja2 Dnajc15 Dph3 Dpp7 Dusp11 Echdc2 Eef1b2 Ehhadh Eif2s2 Eif3h Eif4e Eif5 Emc3 Emcn Etfb Etnk1 Fam120a Farsb
Fbxo22 Fbxo9 Fkbp5 Fmc1 Fmo5 Fth1 Fuca1 G6pc1 Gadd45gip1 Gal Gbe1 Gchfr Gk Glod4 Glrx3 Glul Glyatl2 Gnpnat1 Gnptg Gpc4 Gpx8 Grpel1 Gsta2 Gsta3 Hacl1
Hao2 Hdip1 Herpud1 Hibadh Hif1a Hmgb1 Hnrnpk Hopx Hpgd Hsd17b10 Hspa8 Hspe1 Hypk Ibsp Id2 Ifrd1 Immt Inmt Ipo7 Irf7 Isyna1 Kdelr2 Khdc4 Kmo Krcc1
Krt7 L3hypdh Lactb2 Lage3 Lamb1 Lamtor2 Lmbrd1 Lmcd1 LOC120101643 LOC494529 LOC690109 Ltap1 Luc7l2 Lypla1 Lyplal1 Lyz2 Manf Mat2b Mcrip2 Mdh2 Med21 Memo1 Mgmt Mgp Mrpl15
Mrpl16 Mrpl21 Mrpl28 Mrpl32 Mrpl41 Mrpl46 Mrpl53 Mrps23 Mrps28 Mrps30 Mrps33 Mrps35 Mrps7 Msrb1 Mtss1 Nat8f3 Naxd Ncbp1 Ndfip1 Ndufa5 Ndufb11 Ndufb5 Ndufb7 Ndufb8 Ndufs2
Ndufs6 Ndufv2 Nfe2l2 Nipsnap1 Nlgn2 Nme2 Nnt Nop10 Npc2 Nptxr Nudt7 Nupr1 Oas1k Pacc1 Park7 Pbld1 Pck1 Pdcd2 Pdcd6 Pecr Pex5 Pfdn1 Pfdn2 Pfdn5 Pgcka1
Picalm Plaat3 Plpbp Pnrc2 Pc Polr2f Popdc2 Ppcs Ppp1r1a Ppp2cb Prodh1 Psat1 Psma5 Psma6 Psmb4 Psmd12 Psmd5 Psmd6 Psme1 Ptcd3 Pxmp2 Rab5if Ran Ranbp9 Rbis
Rbm18 Rbm3 Rbp1 Retreg1 Rexo2 RGD1565157 Rida Rin2 Rmdn1 Rnf128 Rnls Rpl10 Rpl13a Rpl21 Rpl29 Rpl32 Rpl35a Rpl6 Rps10 Rps11 Rps17 Rps19 Rps20 Rps3a Rps5
Rps6 Rps7-ps20 Rps8 Rsl1d1 Rsrc2 S100a16 S100a4 Sar1b Sccpdh Scp2 Sdhd Selenof Selenoh Septin4 Skic8 Slc15a1 Slc25a33 Slc30a9 Slc7a12 Smim26 Smtnl2 Snn Snrpel1 Snx2 Snx5
Son Sorbs1 Spcs3 Spp2 Sptlc1 Srsf5 St3gal6 Stn1 Sts Stt3b Sub1 Sult1a1 Sult1c2a Tacr1 Tbca Tceal8 Tceal9 Tgoln2 Tigar Timm10 Timm10b Tm9sf2 Tmem11 Tmem176a Tmem208
Tmem252 Tomm20 Tprkb Trap1 Trim28 Tsc22d3 Tsku Txndc12 Uba3 Ubl3 Ugp2 UGT1A6 Umod Upb1 Uqcc2 Uqcrc2 Uqcrh Urod Use1 Usp18 Vegfa Vmp1 Vps29 Washc3 Wdr1
Wdr11 Xylb Yipf1 Yipf5 Yrdc Ywhae Zc3h15-ps3 Zfand6 Zfp354a Zfp638 Zfp746 Zfyve21

Down-regulated or lower (238):
Txn1, Rack1, Eif4g2, Atp1b1, Serp1, Hand1, Plpp3, Col4a1, Zfp36l1, Kctd6, Hmgn1, Comt, Fbp1, Ndrg1, Tmem218, Mpst, Pgk1, Apcs, Nrep, Wbp2, Flna, Dgkg, Khk, Micos10, Selenbp1,
Sptbn1, Echs1, Crtap, Igsf11, Fcgrt, P4hb, Slc7a7, Ndufs7, Akr1a1, Agpat1, Fbxw11, Pgam1, Gstp1, Slc48a1, LOC100125365, Fxyd2, Kcna2, Atp1b3, Lrpap1, Uap1l1, Sert1, Emc10, Ldha, Rnf5, RT1-Da,
Acox1, Tubb4b, RGD1561181, Prss8, Cbx6, Trappc1, Myh9, Rpl12, Pkig, Mpc1, Ndufaf8, Tff3, Thada, Oxa1l, Hpn, Camk2n1, Rbpms2, Cd74, Espn, Plekhb2, Anp32a, Id3, Bsg, Anxa5, Ubqln4,
Tst, Ppp1cc, Mif, Eps8l2, Lrp2, Wdfy1, Rpl10a, Ak3, Nedd4, Slc3a1, Slc25a10, Snx3, PTHR1, Dek, Cyb5a, Pdk2, Cox5a, Haao, Hsd11b2, G0s2, Sgta, Tpm4, Gclc, Sostdc1, Atp6v1c1,
Slc27a2, Ap2m1, Sparc, Mbd3, Sypl1, Mpp1, Npm1, Ggh, Ethe1, Retsat, Rps15, Clp1, Dmgdh, Sdhb, Rmnd5a, Canx, Slc37a4, Cdc42, Tcp1, Ndufb10, Slc22a18, Stmp1, Pgrmc1, Galnt11, Smpd1,
Atp5f1d, Hnmt, Nr2f2, Ugdh, Zfp36l2, Dio1, Tmlhe, Copz1, Ranbp1, Slc22a2, Copb2, Phb2, Tuba1b, Copa, Slc17a5, Slc4a4, Csde1, Rnf10, Ephx2, Cxxc5, Lamp2, Cideb, Manba, Epcam, Copg1,
Rab11b, Ltbp4, Psmd4, Tmem50a, Prph, Cycs, Sumo3, Ctdsp1, C13h1orf115, Pllp, Hmga2, Nherf1, Idh3g, Odc1, Furin, Cd63, Fmo1, Osgin1, Atp5mc3, Trim32, Acsm2, Ccdc47, Cmpk1, Cx3cl1, Txnip,
Vdac2, Pyroxd2, Cuta, Ppp2r1b, Abhd14b, Ddx6, Tspan3, Macroh2a1, Jun, Ces1c, Plbd2, Fam98a, Ctbp1, Rpl39, Maf, Gstt3, Cfl1, Calm3, Palm2akap2, Anapc5, Uso1, Tubb5, Acy1, Plac8, Coa5,
Chd4, Atp5mc2, Tns1, Pgls, Tagln2, Atp6ap2, Eps8, Nudt16l1, Cltrn, Glmp, Nit1, Gatad1, Slc19a1, Cnpy3, Gpx3, Agxt2, Slc25a3, Mrfap1, LOC302085, Pttg1ip, Lamp1, Dnpep, Iah1, Sf3b2, Gphra,
Tmem51, Tln1, Slc22a12, Dcxr, Taldo1, Gatm, Ctsd, Igfbp5, Map3k12, Cisd3, Lamtor1, Bckdk, Wdr83os

Gene list: Fluvastatin-94 mg/kg in Corn Oil-Rat-Kidney-3d
